# CPC016 MCF7 24H-kenpaullone-10.0

Organism: Homo sapiens
Source: Enrichr library LINCS L1000 Chem Pert
Set type: genes differentially expressed after treatment with a drug or compound
Resource: https://clue.io/

Up-regulated or higher (35):
- AAGAB (alpha and gamma adaptin binding protein)
- ADH5 (alcohol dehydrogenase 5 (class III), chi polypeptide)
- AGO2 (argonaute RISC catalytic component 2)
- AICDA (activation induced cytidine deaminase)
- AMACR (alpha-methylacyl-CoA racemase)
- AMDHD2 (amidohydrolase domain containing 2)
- AMZ2 (archaelysin family metallopeptidase 2)
- APBB2 (amyloid beta precursor protein binding family B member 2)
- APOE (apolipoprotein E)
- ARF4 (ARF GTPase 4)
- ARHGAP25 (Rho GTPase activating protein 25)
- ATN1 (atrophin 1)
- ATP2B1 (ATPase plasma membrane Ca2+ transporting 1)
- BAG4 (BAG cochaperone 4)
- BATF (basic leucine zipper ATF-like transcription factor)
- BBIP1 (BBSome interacting protein 1)
- BCR (BCR activator of RhoGEF and GTPase)
- BET1 (Bet1 golgi vesicular membrane trafficking protein)
- BHLHE40 (basic helix-loop-helix family member e40)
- CACNA1I (calcium voltage-gated channel subunit alpha1 I)
- CDHR1 (cadherin related family member 1)
- CRB1 (crumbs cell polarity complex component 1)
- DKK3 (dickkopf Wnt signaling pathway inhibitor 3)
- DSG2 (desmoglein 2)
- DTL (denticleless E3 ubiquitin protein ligase adapter)
- ELP1 (elongator acetyltransferase complex subunit 1)
- INTS3 (integrator complex subunit 3)
- NAXD (NAD(P)HX dehydratase)
- PECR (peroxisomal trans-2-enoyl-CoA reductase)
- PRPF18 (pre-mRNA processing factor 18)
- PTK2B (protein tyrosine kinase 2 beta)
- SH3BP5 (SH3 domain binding protein 5)
- SYNGR3 (synaptogyrin 3)
- TWF2 (twinfilin actin binding protein 2)
- USP14 (ubiquitin specific peptidase 14)

Down-regulated or lower (28):
- ACOX1 (acyl-CoA oxidase 1)
- AGXT (alanine--glyoxylate aminotransferase)
- ARHGEF6 (Rac/Cdc42 guanine nucleotide exchange factor 6)
- ATXN2L (ataxin 2 like)
- BCAR3 (BCAR3 adaptor protein, NSP family member)
- CD7 (CD7 molecule)
- DDX19A (DEAD-box helicase 19A)
- EBP (EBP cholestenol delta-isomerase)
- EDA2R (ectodysplasin A2 receptor)
- EYA2 (EYA transcriptional coactivator and phosphatase 2)
- FBXO9 (F-box protein 9)
- GABBR2 (gamma-aminobutyric acid type B receptor subunit 2)
- GPLD1 (glycosylphosphatidylinositol specific phospholipase D1)
- HMOX1 (heme oxygenase 1)
- JMJD7 (jumonji domain containing 7)
- KIFBP (kinesin family binding protein)
- MEST (mesoderm specific transcript)
- NPEPL1 (aminopeptidase like 1)
- NPY (neuropeptide Y)
- PCMT1 (protein-L-isoaspartate (D-aspartate) O-methyltransferase)
- PID1 (phosphotyrosine interaction domain containing 1)
- PKLR (pyruvate kinase L/R)
- REEP4 (receptor accessory protein 4)
- RPA1 (replication protein A1)
- RPL18 (ribosomal protein L18)
- RREB1 (ras responsive element binding protein 1)
- SYNRG (synergin gamma)
- WSB2 (WD repeat and SOCS box containing 2)
